Organism: Homo sapiens
Source: Harmonizome dataset CMAP Signatures of Differentially Expressed Genes for Small Molecules
Set type: small molecule perturbation
Association: gene-small molecule associations by differential expression of gene following small molecule perturbation
Measurement: gene expression by microarray

Increased expression (100):
ALOX5AP, LYZ, LAPTM5, MSN, WIPF1, SHMT1, GPX1, IGL, SSX1, BEX1, RGS1, MARK4, EXPH5, CSTA, KMT5A, EFNB3, STIM1, KCNJ13, PLAC8, ARHGDIB, GSTP1, LDHB, ZEB1, TRPM2, MYL4,
ST18, GASK1B, PRB3, MS4A3, SLC38A7, IL17RC, PTGIS, PRAME, RALGAPA1, DENND1C, ADORA1, SAMSN1, OPRPN, HLA-B, ACP3, L3MBTL1, ALOX5, FCGR1BP, SLCO2A1, WSB1, IRF8, ZFTRAF1, PIP5K1A, LMO2, S100A9,
LPL, ITGB2, CD58, CLEC2B, CD4, HCLS1, IPCEF1, SP100, RNASE2, ACSM3, FBXW4P1, S100A8, PLEK, CXCR4, PITX1, ITGAL, ALPG, SPAG16, GNA15, TRIM36, WNT16, RNASE3, CXCL8, MNDA, ELANE,
SRGN, LAIR1, ARHGEF6, NIBAN1, THBD, LTC4S, SLC43A3, KIF21B, RAC2, PRTN3, MS4A6A, CD53, CNTN5, TYROBP, SIRT5, VIM, EVI2A, GMFG, PRG2, MYBPC3, RAB3B, MPO, LST1, NCR2, LINC03124

Decreased expression (99):
PODNL1, DHX35, CENPO, TBC1D17, PRR4, MMP15, BICRA, LNPEP, HSD17B14, CD79B, HAMP, ZNF696, H2AC15, B3GALT4, PHC1, DNM1, CBX8, ARPIN, MTSS2, PPAN, RPRM, CEP162, ASAP1-IT1, GPC3, MACF1,
IL17RA, H2BC14, UNC119, TMC7, ZNF365, RHBDF2, IQSEC2, CHST7, BAHCC1, PRICKLE3, GIT1, ANKFY1, CBLIF, ZNF510, ARFGAP1, EIF5A2, FAM131A, DMTN, AFF4, POMT2, INF2, GALNT14, PCDHA6, SLC3A1, ART1,
HLA-DMA, TEP1, VGF, ALOX15, SAYSD1, SLC9A1, OR2F1, GABRA2, R3HCC1L, MUC3A, BMP4, MUC3B, ZSCAN26, DPY19L1P1, DZANK1, STAB2, PRRG1, SERPINF1, POLL, STEEP1, GRB7, CCDC198, NRSN2, OLFML2A, LZTS3,
CTDP1, ARSB, DAGLA, NLRX1, IL4R, DNMT3A, ADCY7, PTPN14, ANKRD40, CGREF1, CDK20, FARP2, FSTL3, THBS3, SYCP2, APLP1, STARD5, GTPBP2, CDON, ZNF211, REM1, KCNQ3, TET3, ZNF250

Gene set: phenylpropanolamine-3217
